Organism: Homo sapiens
Source: Harmonizome dataset CMAP Signatures of Differentially Expressed Genes for Small Molecules
Set type: small molecule perturbation
Association: gene-small molecule associations by differential expression of gene following small molecule perturbation
Measurement: gene expression by microarray

Increased expression (97):
- CEACAM7 (CEA cell adhesion molecule 7)
- ZNF574 (zinc finger protein 574)
- RAB35 (RAB35, member RAS oncogene family)
- LEPR (leptin receptor)
- CBL (Cbl proto-oncogene)
- SH2B3 (SH2B adaptor protein 3)
- SARS2 (seryl-tRNA synthetase 2, mitochondrial)
- DIO2 (iodothyronine deiodinase 2)
- ADRA1D (adrenoceptor alpha 1D)
- FSTL3 (follistatin like 3)
- SLC25A17 (solute carrier family 25 member 17)
- PACS1 (phosphofurin acidic cluster sorting protein 1)
- RANBP3 (RAN binding protein 3)
- GGA1 (golgi associated, gamma adaptin ear containing, ARF binding protein 1)
- NEURL1 (neuralized E3 ubiquitin protein ligase 1)
- ZNF79 (zinc finger protein 79)
- SIPA1 (signal-induced proliferation-associated 1)
- RRBP1 (ribosome binding protein 1)
- SLC2A9 (solute carrier family 2 member 9)
- SLC7A11 (solute carrier family 7 member 11)
- BBS9 (Bardet-Biedl syndrome 9)
- PDLIM5 (PDZ and LIM domain 5)
- RSU1 (Ras suppressor protein 1)
- TUBA3C (tubulin alpha 3c)
- LIMK1 (LIM domain kinase 1)
- DNAJC4 (DnaJ heat shock protein family (Hsp40) member C4)
- TMEM63A (transmembrane protein 63A)
- FGFR2 (fibroblast growth factor receptor 2)
- APBB3 (amyloid beta precursor protein binding family B member 3)
- HNF1B (HNF1 homeobox B)
- SEMA3B (semaphorin 3B)
- SOX4 (SRY-box transcription factor 4)
- APLP2 (amyloid beta precursor like protein 2)
- GLRX3 (glutaredoxin 3)
- FZD7 (frizzled class receptor 7)
- VDAC3 (voltage dependent anion channel 3)
- NF2 (NF2, moesin-ezrin-radixin like (MERLIN) tumor suppressor)
- PDE12 (phosphodiesterase 12)
- TTC38 (tetratricopeptide repeat domain 38)
- KREMEN2 (kringle containing transmembrane protein 2)
- DNM1 (dynamin 1)
- FBXO42 (F-box protein 42)
- RRAGD (Ras related GTP binding D)
- ALDH3B2 (aldehyde dehydrogenase 3 family member B2)
- PAX8 (paired box 8)
- GARRE1 (granule associated Rac and RHOG effector 1)
- KIF5C (kinesin family member 5C)
- TMT1A (thiol methyltransferase 1A)
- GIT1 (GIT ArfGAP 1)
- SNCA (synuclein alpha)
- BGN (biglycan)
- ALDOB (aldolase, fructose-bisphosphate B)
- NF1 (neurofibromin 1)
- CDADC1 (cytidine and dCMP deaminase domain containing 1)
- TRAK1 (trafficking kinesin protein 1)
- ENO2 (enolase 2)
- GLUD2 (glutamate dehydrogenase 2)
- TEDAR (terminal epidermal differentiation associated RNA)
- KCNF1 (potassium voltage-gated channel modifier subfamily F member 1)
- SOX13 (SRY-box transcription factor 13)
- PLCH1 (phospholipase C eta 1)
- OGFOD3 (2-oxoglutarate and iron dependent oxygenase domain containing 3)
- ZNF821 (zinc finger protein 821)
- VAMP2 (vesicle associated membrane protein 2)
- PDGFA (platelet derived growth factor subunit A)
- SPAM1 (sperm adhesion molecule 1)
- HOXC10 (homeobox C10)
- AP4E1 (adaptor related protein complex 4 subunit epsilon 1)
- GLS2 (glutaminase 2)
- SEMA4D (semaphorin 4D)
- S1PR4 (sphingosine-1-phosphate receptor 4)
- ZNF37BP (zinc finger protein 37B, pseudogene)
- IRF5 (interferon regulatory factor 5)
- TM4SF5 (transmembrane 4 L six family member 5)
- CDHR2 (cadherin related family member 2)
- ISG20 (interferon stimulated exonuclease gene 20)
- TEAD4 (TEA domain transcription factor 4)
- APOD (apolipoprotein D)
- SAPCD1 (suppressor APC domain containing 1)
- PML (PML nuclear body scaffold)
- IKBKB (inhibitor of nuclear factor kappa B kinase subunit beta)
- ENTPD4 (ectonucleoside triphosphate diphosphohydrolase 4)
- PLEKHF1 (pleckstrin homology and FYVE domain containing 1)
- DNAJB9 (DnaJ heat shock protein family (Hsp40) member B9)
- G3BP1 (G3BP stress granule assembly factor 1)
- CDK6 (cyclin dependent kinase 6)
- CRYBG3 (crystallin beta-gamma domain containing 3)
- FILIP1L (filamin A interacting protein 1 like)
- CSTA (cystatin A)
- PLA2G6 (phospholipase A2 group VI)
- HNMT (histamine N-methyltransferase)
- TBC1D13 (TBC1 domain family member 13)
- PHC1 (polyhomeotic homolog 1)
- GID4 (GID complex subunit 4 homolog)
- JUN (Jun proto-oncogene, AP-1 transcription factor subunit)
- SPRR2B (small proline rich protein 2B)
- ITGA3 (integrin subunit alpha 3)

Decreased expression (96):
- CEMIP2 (cell migration inducing hyaluronidase 2)
- DGCR11 (DiGeorge syndrome critical region gene 11)
- ZNF273 (zinc finger protein 273)
- NECAB3 (N-terminal EF-hand calcium binding protein 3)
- ERO1A (endoplasmic reticulum oxidoreductase 1 alpha)
- USP18 (ubiquitin specific peptidase 18)
- RGS19 (regulator of G protein signaling 19)
- ATP8B2 (ATPase phospholipid transporting 8B2)
- SEZ6L2 (seizure related 6 homolog like 2)
- ULBP2 (UL16 binding protein 2)
- NR1H2 (nuclear receptor subfamily 1 group H member 2)
- KRT8P12 (keratin 8 pseudogene 12)
- ZNF8 (zinc finger protein 8)
- GFOD1 (Gfo/Idh/MocA-like oxidoreductase domain containing 1)
- AKAP10 (A-kinase anchoring protein 10)
- CCNT1 (cyclin T1)
- WDR44 (WD repeat domain 44)
- UNC13B (unc-13 homolog B)
- CORO2A (coronin 2A)
- TRIM5 (tripartite motif containing 5)
- MAP3K20 (mitogen-activated protein kinase kinase kinase 20)
- RFX7 (regulatory factor X7)
- H1-3 (H1.3 linker histone, cluster member)
- YIPF3 (Yip1 domain family member 3)
- NUP62CL (nucleoporin 62 C-terminal like)
- TTLL1 (TTL family tubulin polyglutamylase complex subunit L1)
- TRPC4AP (transient receptor potential cation channel subfamily C member 4 associated protein)
- ABHD17B (abhydrolase domain containing 17B, depalmitoylase)
- SYNGR3 (synaptogyrin 3)
- PLOD1 (procollagen-lysine,2-oxoglutarate 5-dioxygenase 1)
- HTT (huntingtin)
- RFTN1 (raftlin, lipid raft linker 1)
- DHDDS (dehydrodolichyl diphosphate synthase subunit)
- IRX4 (iroquois homeobox 4)
- TCTA (T cell leukemia translocation altered)
- PPRC1 (PPARG related coactivator 1)
- IRF2BP1 (interferon regulatory factor 2 binding protein 1)
- TYK2 (tyrosine kinase 2)
- RIBC2 (RIB43A domain with coiled-coils 2)
- LINC00339 (long independently transcribed non-coding RNA 339)
- LMNB2 (lamin B2)
- TRMU (tRNA mitochondrial 2-thiouridylase)
- ZDHHC18 (zDHHC palmitoyltransferase 18)
- NT5C (5', 3'-nucleotidase, cytosolic)
- JADE3 (jade family PHD finger 3)
- TUBA3D (tubulin alpha 3d)
- DNMBP (dynamin binding protein)
- NKAIN1 (sodium/potassium transporting ATPase interacting 1)
- ABHD14A (abhydrolase domain containing 14A)
- SNORA21 (small nucleolar RNA, H/ACA box 21)
- MAFG (MAF bZIP transcription factor G)
- TNRC6B (trinucleotide repeat containing adaptor 6B)
- ZFAND3 (zinc finger AN1-type containing 3)
- CCNL2 (cyclin L2)
- ETAA1 (ETAA1 activator of ATR kinase)
- DAPP1 (dual adaptor of phosphotyrosine and 3-phosphoinositides 1)
- DYNC2LI1 (dynein cytoplasmic 2 light intermediate chain 1)
- ZNF408 (zinc finger protein 408)
- IREB2 (iron responsive element binding protein 2)
- ZBED8 (zinc finger BED-type containing 8)
- SUGP1 (SURP and G-patch domain containing 1)
- BSDC1 (BSD domain containing 1)
- EML4 (EMAP like 4)
- DOCK1 (dedicator of cytokinesis 1)
- KRI1 (KRI1 homolog)
- CLDND1 (claudin domain containing 1)
- VWA1 (von Willebrand factor A domain containing 1)
- BRPF1 (bromodomain and PHD finger containing 1)
- ARHGEF3 (Rho guanine nucleotide exchange factor 3)
- ZFP30 (ZFP30 zinc finger protein)
- C10orf88 (chromosome 10 open reading frame 88)
- ASAP1 (ArfGAP with SH3 domain, ankyrin repeat and PH domain 1)
- PIBF1 (progesterone immunomodulatory binding factor 1)
- DDX54 (DEAD-box helicase 54)
- TXLNA (taxilin alpha)
- RNF19A (ring finger protein 19A, RBR E3 ubiquitin protein ligase)
- ZKSCAN3 (zinc finger with KRAB and SCAN domains 3)
- WDR4 (WDR4 tRNA N7-guanosine methyltransferase non-catalytic subunit)
- FSD1 (fibronectin type III and SPRY domain containing 1)
- SHARPIN (SHANK associated RH domain interactor)
- KATNIP (katanin interacting protein)
- PAN2 (poly(A) specific ribonuclease subunit PAN2)
- BBS1 (Bardet-Biedl syndrome 1)
- MAGEF1 (MAGE family member F1)
- GTF2A1 (general transcription factor IIA subunit 1)
- C1orf56 (chromosome 1 open reading frame 56)
- PTCD2 (pentatricopeptide repeat domain 2)
- EIF5A2 (eukaryotic translation initiation factor 5A2)
- MED24 (mediator complex subunit 24)
- ATAD5 (ATPase family AAA domain containing 5)
- LRRC20 (leucine rich repeat containing 20)
- OR7E47P (olfactory receptor family 7 subfamily E member 47 pseudogene)
- BSPRY (B-box and SPRY domain containing)
- ARRB2 (arrestin beta 2)
- ZNF611 (zinc finger protein 611)
- VPS39 (VPS39 subunit of HOPS complex)

Set: asiaticoside-7004
